# Yersinia pseudotuberculosis Macrophage 18hr GSE67427

Organism: Homo sapiens
Source: Enrichr library RNA-Seq Disease Gene and Drug Signatures from GEO
Set type: genes differentially expressed between conditions of a GEO RNA-seq study
Resource: http://www.ncbi.nlm.nih.gov/geo/

Up-regulated or higher (498):
ABL2, AC010970, ACKR3, ACOD1, ACP2, ACSL1, ADAM19, ADAMDEC1, ADAMTS14, ADGRE1, ADGRE2, ADM, ADORA2A, ADPGK, AK4, AKR1B1, AMPD3, ANPEP, ANTXR2, ANXA1, ANXA6, AOAH, APOL3, AQP9, ARAP1,
ARFGAP3, ARHGAP30, ARHGEF2, ARLN, ARPC3, ARRDC3, ATF5, ATP13A3, AZIN1, B2M, B4GALT1, BASP1, BCL2A1, BCL3, BCL6, BHLHE40, BHLHE41, BNIP3, BST1, BTG1, BTG2, BTN2A1, C1orf122, C1QB, C1QTNF1,
C3AR1, C5AR1, CA12, CALM1, CASP4, CCL18, CCL19, CCL2, CCL20, CCL3, CCL3L3, CCL4, CCL4L2, CCL5, CCL8, CD14, CD163, CD274, CD300C, CD300E, CD38, CD40, CD44, CD48, CD53,
CD55, CD63, CD82, CD86, CDC42SE1, CEBPB, CEMIP, CES1, CFB, CFLAR, CHI3L2, CHST2, CKAP4, CLEC4A, CLEC4D, CLEC4E, CLU, CNP, COXFA4L3, CPM, CREG1, CRISPLD2, CSF2RB, CSF3, CSTA,
CTDSP2, CTSC, CTSH, CTSL, CXCL1, CXCL13, CXCL16, CXCL2, CXCL3, CXCL5, CXCL6, CXCL8, CXCR5, CYB5R3, CYP27B1, CYTH1, CYTH4, CYTIP, DDIT4, DDX5, DENND3, DENND5A, DHRS7, DMXL2, DNAJB6,
DNAJC3, DNAJC7, DRAM1, DSE, DTX2, DUSP1, DUSP4, EBI3, EHBP1L1, EHD1, EIF1, ELL2, EMILIN2, ENPP2, EPB41L3, EREG, ERO1A, ETS2, FAM168A, FAM20A, FCAR, FCER1G, FCGR2A, FCGR2B, FLOT2,
FMNL1, FMNL3, FOSL2, FPR1, FPR2, FYN, G0S2, GAB2, GABARAPL1, GALNT2, GAPDH, GBP1, GBP2, GBP5, GCH1, GDI1, GK, GLRX, GLUL, GNA15, GNS, GPAT4, GPR84, GPSM3, GRAMD1A,
GRINA, GYPC, GYS1, H1-0, H2AC19, H3-3A, H3-3B, H6PD, HBEGF, HCK, HIF1A, HK2, HLA-A, HLA-B, HLA-C, HLA-E, HLA-F, HLX, HS3ST3B1, HS6ST1, ICAM1, IDO1, IER3, IER5, IFI27,
IFI6, IFITM3, IFNGR2, IL10RA, IL10RB, IL15RA, IL18, IL1A, IL1B, IL1RN, IL2RA, IL4I1, IL4R, IL6, IL7R, INHBA, INSIG2, IRAK2, IRAK3, IRF1, IRF9, ITGA5, ITGAV, ITGB8, JAK3,
JSRP1, JUNB, KIFC3, KMO, KREMEN1, KYNU, LAD1, LAIR1, LCP1, LDHA, LILRA3, LILRB1, LILRB2, LILRB3, LILRB4, LIMK2, LITAF, LRP10, LSS, LY6E, LYN, MAGED2, MAP1LC3A, MAP2K1, MARCKS,
MARCO, MBOAT7, MCEMP1, MCL1, MCOLN2, METRNL, MLLT6, MMP1, MMP14, MMP19, MMP7, MPZL1, MRPS6, MS4A7, MSANTD3, MSC, MT1A, MT1E, MT1F, MT1G, MT1H, MT1L, MT1M, MT1X, MT2A,
MTF1, MTRNR2L1, MTRNR2L10, MTRNR2L12, MTRNR2L4, MTRNR2L6, MTRNR2L8, MUCL1, MXD1, MYH11, MYL12A, MYL6, MYO10, MYO1F, MYO1G, N4BP1, NABP1, NAMPT, NAMPTP1, NBR1, NCF1, NCF1B, NCF1C, NCOA4, NDP,
NDRG1, NDST1, NECTIN2, NFE2L2, NFKB1, NFKB2, NFKBIA, NFKBIE, NFKBIZ, NINJ1, NKG7, NLRP3, NPTN, NR1H3, NR3C1, NXF1, OAZ2, OLR1, OPTN, OS9, OSCAR, OSM, P4HA1, PCNX1, PDE4A,
PDE4B, PDE4DIP, PDIA3, PDPN, PFKFB3, PGD, PGK1, PHC2, PHF21A, PID1, PIK3AP1, PILRA, PIM3, PLA2G7, PLAGL2, PLAUR, PLD1, PLEKHO1, PLIN2, PLK3, PLP2, PLSCR1, PMP22, PNKD, PNRC1,
PPBP, PPP1R15A, PPP1R18, PRKCD, PSMA6, PSTPIP2, PTAFR, PTGES, PTGIR, PTGS2, PTPN1, PTPN12, PTPN2, PTPRC, PTPRJ, PVR, PXN, QSOX1, RAB13, RAB24, RAC2, RAI14, RALA, RAP1B, RASSF4,
RELA, RELB, RGS2, RHBDD2, RHBDF2, RHOC, RHOQ, RILPL2, RIPK2, RNF144B, RNF145, RNF149, RNF19B, RP11-12A2, RRAD, RRAS, RUBCNL, RUNX1, S100A8, S100A9, SAMSN1, SAT1, SBNO2, SCARF1, SDC4,
SEMA4B, SERINC1, SERPINA1, SERPINB2, SERPINB9, SESN2, SH3PXD2B, SIGLEC10, SIPA1L1, SIRPA, SLAMF1, SLAMF7, SLAMF8, SLC11A1, SLC16A10, SLC16A3, SLC1A3, SLC25A37, SLC2A3, SLC2A6, SLC31A2, SLC39A1, SLC39A14, SLC39A8, SLC41A2,
SLC43A2, SLC7A11, SLC7A5, SLC7A7, SMIM3, SMOX, SMPDL3A, SNX10, SOCS3, SOD2, SPHK1, SPPL2A, SPTAN1, SQOR, SRC, SRGN, SRSF5, ST3GAL1, ST3GAL2, STAT3, STAT4, STING1, STOM, SUSD6, TANK,
TAPBP, TBC1D9, TFRC, TGM2, THEMIS2, TIMP1, TLR2, TM9SF4, TMBIM1, TMEM132A, TMEM50A, TMSB10, TNFAIP2, TNFAIP3, TNFAIP6, TNFRSF1B, TNIP1, TNIP3, TOM1, TP53INP2, TPI1, TPT1, TRAF1, TRAF3IP2, TREM1,
TRIP10, TSC22D1, TXN, TXNIP, UBB, UBC, UCP2, UGCG, UGP2, UPP1, UXS1, VAV1, VCAN, VDR, VEGFA, VMP1, WNT5A, WSB1, WTAP, ZBTB17, ZC3H12A, ZMIZ2, ZSWIM4

Down-regulated or lower (496):
ABHD12, ABHD2, ABI3, ACP5, ACTB, ACTG1, ACTR2, ACTR3, ADA2, ADAM15, ADAP2, ADCY7, ADORA3, AHCY, AHNAK, AIF1, AKR1A1, AL513122, ALDH2, ALDOA, ANKH, ANXA2, AP1B1, AP1S2, AP2A2,
AP2M1, AP2S1, APEX1, APLP2, APMAP, APOC1, APOE, ARHGAP4, ARHGDIA, ARHGDIB, ARPC1B, ARPC4, ARPC5, ASPH, ATP1A1, ATP5F1A, ATP5F1B, ATP5F1E, ATP5MC2, ATP5MC3, ATP6AP2, ATP6V0C, ATP6V0D1, ATP6V1F, BCAP31,
BLTP2, BSG, C1QA, C1QC, C3, C6orf62, CALM2, CALR, CAMK1, CANX, CAP1, CAPG, CAPNS1, CAPZB, CARD9, CCL7, CCR1, CCT2, CCT3, CCT4, CCT5, CCT6A, CCT7, CD151, CD276,
CD4, CD68, CD74, CD81, CD84, CD9, CD93, CFL1, CHCHD2, CLEC5A, CLTA, CLTC, CMKLR1, CNDP2, COLGALT1, COMT, CORO1A, CORO1C, COTL1, COX4I1, COX7C, CSDE1, CSF1R, CSK, CST3,
CTSB, CTSD, CTSZ, CYB561A3, CYBB, CYCS, CYFIP1, CYP27A1, DAB2, DDB1, DHCR24, DNMT1, DOCK2, DPP7, DUSP6, EEF1A1, EEF1B2, EEF1G, EEF2, EIF3A, EIF3B, EIF3C, EIF3CL, EIF3K, EIF3L,
EIF4A1, EIF4G1, EIF4G2, EIF5A, EIF5B, EMP1, ENO1, ERP29, FABP5, FADS1, FADS2, FAM120A, FASN, FAU, FBP1, FCGR3A, FCGRT, FCN1, FERMT3, FLNA, FN1, FPR3, FSCN1, FUCA1, G3BP1,
G6PD, GADD45GIP1, GAL3ST4, GALM, GANAB, GAS7, GASK1B, GDI2, GLUD1, GM2A, GNAI2, GNAS, GPI, GPNMB, GPX1, GRN, GSN, GSTP1, H2AZ1, HDLBP, HEXB, HK1, HK3, HLA-DPA1, HLA-DPB1,
HLA-DRA, HLA-DRB1, HM13, HMGA1, HMGB1, HMGN2, HMOX1, HNRNPA1, HNRNPA2B1, HNRNPA3, HNRNPAB, HNRNPC, HNRNPK, HNRNPU, HSP90AA1, HSP90AB1, HSP90B1, HSPA5, HSPA8, HSPB1, HSPD1, HTRA1, HYOU1, IDH1, IDH2,
IFI30, IFIT1, IL1R2, ILF3, INPP5D, IRAK1, ISG15, ITGAM, ITGB2, ITGB5, ITM2B, KCNAB2, KCNN4, KCTD12, KIAA0930, KPNB1, LACC1, LAMP1, LAP3, LAPTM5, LASP1, LDHB, LGALS1, LGALS9, LGMN,
LHFPL2, LIPA, LMNA, LRP1, LSP1, LST1, LTA4H, LYZ, M6PR, MACROH2A1, MAFB, MAN2B1, MAT2A, MAZ, MCM3, MCM5, MCM7, ME2, MFSD1, MFSD12, MGLL, MLEC, MMP2, MMP9, MPEG1,
MPP1, MRC1, MRC2, MSN, MSR1, MT-ATP6, MT-CO1, MT-CO2, MT-CO3, MT-CYB, MT-ND1, MT-ND2, MT-ND4, MT-ND5, MT-ND6, MX1, MYO9B, MYOF, NACA, NAGK, NCF2, NCF4, NCLN, NCOR2, NDUFB2,
NDUFV1, NISCH, NME1, NME2, NOP56, NPC2, NPM1, NRP1, NUCLEOLIN, OAS3, OAZ1, PA2G4, PABPC1, PARK7, PARP1, PCNA, PDIA6, PDXK, PEA15, PEBP1, PFN1, PGAM1, PHB1, PIEZO1, PIK3R5,
PKM, PLCB2, PLD3, PLEC, PLEKHB2, PLEKHO2, PLTP, PLXNB2, PLXND1, POLR2E, PPIA, PPIB, PPP1R14B, PPT1, PRDX1, PRNP, PRPF8, PSAP, PTBP1, PTGES3, PTMA, PTPN6, RAB31, RAB5C, RACK1,
RAN, RANGAP1, RAPGEF1, RASSF2, RCBTB2, RCC2, RHOA, RNASE1, RNF130, RNF213, RNH1, RPL10, RPL10A, RPL11, RPL12, RPL13, RPL13A, RPL14, RPL15, RPL17, RPL18, RPL18A, RPL19, RPL21, RPL22,
RPL23, RPL23A, RPL24, RPL26, RPL27, RPL27A, RPL28, RPL29, RPL3, RPL30, RPL31, RPL32, RPL34, RPL35, RPL36, RPL36A, RPL37, RPL37A, RPL4, RPL41, RPL5, RPL6, RPL7, RPL7A, RPL8,
RPL9, RPL9P8, RPLP0, RPLP1, RPLP2, RPN2, RPS10, RPS11, RPS12, RPS13, RPS14, RPS15, RPS15A, RPS16, RPS17, RPS18, RPS19, RPS2, RPS20, RPS21, RPS23, RPS24, RPS25, RPS27A, RPS28,
RPS29, RPS3, RPS3A, RPS4X, RPS5, RPS6, RPS7, RPS8, RPS9, RPSA, RSAD2, S100A4, S100A6, SAMHD1, SCAMP2, SCD, SEC61A1, SELENOP, SELPLG, SERBP1, SERF2, SET, SH3BGRL3, SLC16A1, SLC20A1,
SLC25A3, SLC25A5, SLC25A6, SLC37A2, SLC6A6, SLC7A8, SLCO2B1, SND1, SNRNP70, SNX2, SORL1, SPARC, SPP1, SQSTM1, SRRM2, SRSF3, SRSF7, STAB1, STARD7, STAT1, STEAP3, STIP1, SYNCRIP, TALDO1, TBXAS1,
TCP1, TGFB1, TGFBI, THBD, TIMP2, TKT, TLN1, TMBIM6, TMED10, TMED9, TMEM119, TMSB4X, TNS3, TOMM40, TPD52L2, TPM3, TRIM28, TSPO, TTYH3, TUBA1A, TUBA1B, TUBA1C, TUBB, TUBB4B, TUBGCP2,
TUFM, TWF2, TXNDC5, TYROBP, UBA52, UBXN11, UNC93B1, UQCRC1, VAMP8, VASH1, VAT1, VDAC1, VIM, VSIG4, WDR11, XRCC6, YBX1, YWHAG, YWHAH, ZMIZ1, ZYX

Study: GSE67427
